# QE-48-NG07_1uM

Organism: Homo sapiens
Source: Harmonizome dataset NIBR DRUG-seq U2OS MoA Box Gene Expression Profiles
Set type: drug perturbation
Association: gene-drug perturbation associations by differential expression of gene following drug perturbation
Measurement: gene expression by RNA-seq

Dose=1uM, 2-[4-[2-amino-4-(2-methylpropyl)-5-oxo-4H-imidazol-3-yl]-6-[4-[[4-[2-amino-4-(2-methylpropyl)-5-oxo-4H-imidazol-3-yl]-6-(diaminomethylideneamino)-1,3,5-triazin-2-yl]amino]anilino]-1,3,5-triazin-2-yl]guanidine, NPR1 agonist of the extracellular domain targeting NPR1 (Novartis, 25054688)

Increased expression (96):
- RHOG (ras homolog family member G)
- TUBB (tubulin beta class I)
- GAPDH (glyceraldehyde-3-phosphate dehydrogenase)
- MYL6 (myosin light chain 6)
- LMNA (lamin A/C)
- KRT17 (keratin 17)
- EIF3C (eukaryotic translation initiation factor 3 subunit C)
- TIMP1 (TIMP metallopeptidase inhibitor 1)
- SCAND1 (SCAN domain containing 1)
- NDUFA3 (NADH:ubiquinone oxidoreductase subunit A3)
- BCAR1 (BCAR1 scaffold protein, Cas family member)
- HSD17B10 (hydroxysteroid 17-beta dehydrogenase 10)
- EFCAB6 (EF-hand calcium binding domain 6)
- RRP9 (ribosomal RNA processing 9, U3 small nucleolar RNA binding protein)
- MAGED2 (MAGE family member D2)
- TUFM (Tu translation elongation factor, mitochondrial)
- RANGAP1 (Ran GTPase activating protein 1)
- SNRPB (small nuclear ribonucleoprotein polypeptides B and B1)
- UBA1 (ubiquitin like modifier activating enzyme 1)
- FKBP2 (FKBP prolyl isomerase 2)
- MFAP2 (microfibril associated protein 2)
- NAA10 (N-alpha-acetyltransferase 10, NatA catalytic subunit)
- TPM2 (tropomyosin 2)
- TRAPPC1 (trafficking protein particle complex subunit 1)
- MDK (midkine)
- HSPB1 (heat shock protein family B (small) member 1)
- PAFAH1B3 (platelet activating factor acetylhydrolase 1b catalytic subunit 3)
- EIF3G (eukaryotic translation initiation factor 3 subunit G)
- GPC1 (glypican 1)
- PSMD3 (proteasome 26S subunit, non-ATPase 3)
- PLXNB2 (plexin B2)
- SRMS (src-related kinase lacking C-terminal regulatory tyrosine and N-terminal myristylation sites)
- RPL37A (ribosomal protein L37a)
- GABARAP (GABA type A receptor-associated protein)
- SDC3 (syndecan 3)
- ATOX1 (antioxidant 1 copper chaperone)
- IFI27L2 (interferon alpha inducible protein 27 like 2)
- UBE2C (ubiquitin conjugating enzyme E2 C)
- GSDMD (gasdermin D)
- RPS5 (ribosomal protein S5)
- UBL7 (ubiquitin like 7)
- RNASEK (ribonuclease K)
- PNPLA6 (patatin like domain 6, lysophospholipase)
- UQCC3 (ubiquinol-cytochrome c reductase complex assembly factor 3)
- EIF5AL1 (eukaryotic translation initiation factor 5A like 1)
- MVP (major vault protein)
- BSG (basigin (Ok blood group))
- SCYL1 (SCY1 like pseudokinase 1)
- NAT14 (N-acetyltransferase 14 (putative))
- PYCR1 (pyrroline-5-carboxylate reductase 1)
- NDUFB10 (NADH:ubiquinone oxidoreductase subunit B10)
- SEC61A1 (SEC61 translocon subunit alpha 1)
- PMF1-BGLAP (PMF1-BGLAP readthrough)
- IFRD2 (interferon related developmental regulator 2)
- RPL18 (ribosomal protein L18)
- PCOLCE (procollagen C-endopeptidase enhancer)
- TBCB (tubulin folding cofactor B)
- POMGNT1 (protein O-linked mannose N-acetylglucosaminyltransferase 1 (beta 1,2-))
- PRPF8 (pre-mRNA processing factor 8)
- NDUFA13 (NADH:ubiquinone oxidoreductase subunit A13)
- RABAC1 (Rab acceptor 1)
- ACOT2 (acyl-CoA thioesterase 2)
- ADRM1 (ADRM1 26S proteasome ubiquitin receptor)
- MRPS21 (mitochondrial ribosomal protein S21)
- ECI1 (enoyl-CoA delta isomerase 1)
- PDLIM4 (PDZ and LIM domain 4)
- BLVRB (biliverdin reductase B)
- RBM10 (RNA binding motif protein 10)
- CENPM (centromere protein M)
- HRNR (hornerin)
- CALR (calreticulin)
- PTOV1 (PTOV1 extended AT-hook containing adaptor protein)
- AP2S1 (adaptor related protein complex 2 subunit sigma 1)
- PRR20G (proline rich 20G)
- FAAP20 (FA core complex associated protein 20)
- ARL2 (ARF like GTPase 2)
- HMGA1 (high mobility group AT-hook 1)
- ECHS1 (enoyl-CoA hydratase, short chain 1)
- PLEC (plectin)
- CLUH (CLUH binding protein of NUMT mRNA)
- S100A6 (S100 calcium binding protein A6)
- P4HB (prolyl 4-hydroxylase subunit beta)
- POLR2F (RNA polymerase II, I and III subunit F)
- SLC3A2 (solute carrier family 3 member 2)
- CYB5R3 (cytochrome b5 reductase 3)
- CAPNS1 (calpain small subunit 1)
- THOP1 (thimet oligopeptidase 1)
- MAPK12 (mitogen-activated protein kinase 12)
- SV2A (synaptic vesicle glycoprotein 2A)
- PHPT1 (phosphohistidine phosphatase 1)
- RPS15 (ribosomal protein S15)
- CACNB3 (calcium voltage-gated channel auxiliary subunit beta 3)
- BOP1 (BOP1 ribosomal biogenesis factor)
- C11orf68 (chromosome 11 open reading frame 68)
- MBOAT7 (membrane bound acylglycerophosphatidylinositol O-acyltransferase MBOAT7)
- POLR2E (RNA polymerase II, I and III subunit E)

Decreased expression (275):
RAN, PCLAF, EBPL, SH3GLB1, ACSL3, BNIP3L, SRFBP1, KIF20A, UQCRFS1, SLC25A3, BUB1B, PIP5K1A, RPL11, NPR2, PSMA1, EIF4G2, ALDH3A2, SAP30L, RXYLT1, SRSF3, BEX2, CCT4, SUPT4H1, RPL23, CDCA8,
COPRS, STMN1, DHRS2, TMED2, PTS, MTERF4, MTMR2, CNIH1, RTRAF, EEF1A1, MTHFD2, HDAC2, AK1, RPS8, TPT1, SAV1, LZIC, TYMS, MXRA7, RPL12, C17orf58, CLPTM1L, CNOT8, TCP1, RPL9,
ZBTB35, KPNA4, YWHAQ, MAGEA3, RPS12, GNPTG, MUS81, PGK1, RAP1A, CALM2, HSPB8, COX6C, CSE1L, CEP41, BAHD1, YWHAH, RPS27A, LMCD1, CCNA2, ARL6IP1, HNRNPA1, GXYLT1, EIF1, GNAS, GNPTAB,
CMPK1, ACAA2, HINT1, GLRX, CDC16, HNRNPA2B1, OXSR1, MYO10, ZNF276, RPS17, SPPL3, TPI1, TXNDC12, PITPNA, TMEM203, RPL22, STYX, UNC119B, HSP90AB1, RPL5, DCBLD1, YY1, HNRNPC, PRRC1, ST13,
CCT6A, PCID2, FAM91A1, DNMT1, UBE2S, RPL23A, PGRMC1, LMAN1, RHOT1, TMSB10, DDX18, RPL27A, RPS20, RPS23, IFT52, TPRN, RSRC2, S1PR3, TRAFD1, SYNJ2BP, FAM53C, RPS4X, ATP5PD, KIF20B, WDR12,
LDHA, KRT33B, PPP1CC, ST3GAL5, POLE4, C8orf76, RABGAP1, UBXN2B, COTL1, RPL34, MRPL21, ANP32A, DPM2, MATR3, STAU2, RABEP1, FGF23, TUBB6, ATAD2, SEC61B, UBE2Q2, PDXDC1, DDX27, RILPL2, ATP13A3,
METAP1, ORC4, TSEN15, CYLD, DEK, ARHGAP19, HSBP1, TTLL4, RALA, KCTD9, RPS3A, MAGEA8, CMSS1, DERA, PRAME, PGAM4, TMEM14C, ZNF32, JPT1, ABCF1, SRPK1, SLC25A21, GSDME, RBPJ, PTTG1IP,
RP9, BEST1, RPL7, TIMM23, RNF103-CHMP3, ICE2, CCNB1IP1, SLIRP, EFR3A, CTCF, NUP160, DNAJC21, SLC39A10, GPBP1, PRPS1L1, DOK4, SCYL3, THAP11, FGFR1, SNX1, EMC8, BUB3, CCSER2, KDSR, MCUB,
CMTM6, LGALS3, MAPK1IP1L, CEP55, LITAF, DPM1, RPRD1B, LYRM4, PXDC1, TAF9, NUF2, METTL5, OARD1, ADD3, DNAAF2, SARNP, ARPC2, TXNL4A, TMEM106B, FCSK, TRIM37, CENPO, RAD18, CLNS1A, SAP18,
NENF, TBC1D5, KIF11, ATP11A, CTNNA1, HS6ST1, CYCS, HERPUD1, MORN2, HSPH1, YBX1, ACIN1, SMIM12, EXOC5, GABARAPL1, RAB21, MIEF2, TPM1, PSMG2, TAB2, GZF1, CDKN3, SOAT1, G2E3, PLK1,
LSM1, LRPPRC, CNOT2, CFH, SRP14, TTC19, DPP8, AREL1, SRSF11, PHACTR2, SMAD4, SLC25A36, GFM2, GRPEL2, SKP1, TXNDC17, AP3B1, S100A10, LRRC37B, DYNLT1, PPT1, CDC50A, PPP4R1, ATF3, RBMX2

Link: https://pubchem.ncbi.nlm.nih.gov/compound/25054688
